Organism: Homo sapiens
Source: CM4AI KOLF21J CRISPRi Gene Perturbation Atlas, Harmonizome

Up-regulated genes (227):
ZIC4, CYP4A22, RGPD3, POU2AF1, MPL, IRF4, CFAP276, MYL7, RIMBP2, PTPN7, GATA3, DLL3, LBHD1, MISP3, LAMP3, RBM28, ELOA2, ZNF878, ACVRL1, CRYBB3, TBXA2R, KCNE1, NOBOX, MYPN, EGR2,
MGAT4D, NOTCH2NLB, SMPX, HSPA14, RBM22, GRM6, GMFG, TSPAN1, KCNF1, RASD2, OR2A5, OTULINL, TCF3, OAZ3, LCP2, CLEC12A, CNOT6, DQX1, AADACL3, AGO1, MEIKIN, DDX53, TRMT44, ANGPTL3, DNAH12,
THEM6, ARMS2, NOL3, CPNE5, SLC31A2, OPRL1, TMEM132D, ZNF730, POLR2J3, BHLHE40, MIER1, CCL3L3, BANP, NR1H4, NPSR1, GPR17, APOB, TEX48, CBLIF, CCR9, DBX2, SLC47A2, PLA2G5, GNLY, C6orf58,
DLK1, PDCD1, ANXA1, ADAM29, ZG16B, RUFY4, JMJD1C, CRYGN, OR14A16, CER1, TTC22, HSD11B1, GABRB2, DRD4, CD300A, NEK1, ARL9, PFKFB1, F7, SLITRK3, CTF1, HMBS, SBSPON, DMRT1, INHBC,
TNNI1, DCAF8L2, RAX, NAT1, PCNA, DHRS2, NECTIN4, MYO1A, ASIC3, SREK1IP1, POLR2B, SPTA1, RAMP1, COL19A1, SPDYE18, GOLGA6B, H3-7, GRAPL, CACNG1, ALDH3B1, LRRC10B, DCAF4L1, LOXL4, SPTBN5, LGALS14,
SNTB2, MSX1, SPINK6, FBXL12, C9orf43, LRIT1, SSTR3, GCOM1, RNASE1, ARHGAP15, MORC3, APOBEC3G, ATP23, PRR29, CCDC158, CSF1R, ICAM5, GFI1B, SLC2A9, MYH7B, DNAAF8, ACRBP, PI16, FZD9, PLEK2,
PDC, AFAP1L2, APPBP2, FAM193B, GPD1, TUBB8, SYTL4, TIGD3, GABRA6, THPO, TMEM41B, ULK3, RPS25, GABRA3, CCDC163, ZBTB16, CSMD1, LOC102724877, UBQLNL, UTS2, FLRT3, PRRT2, METTL26, LMNTD1, DGCR6,
SCML4, CD28, COA8, SCN3B, CPE, ACTR3C, TMEM171, NIBAN3, C22orf23, EFNB1, RGS4, NCR3LG1, EMCN, CCDC30, RBP4, SEL1L2, LYZ, VSIR, IQCN, ABHD1, SLC7A13, TMEM176A, PDE1B, RTP3, IL13RA2,
RTL9, SYTL5, SLC14A1, PCLAF, VN1R1, CDHR4, TPH1, IFT172, MARCHF10, NBPF8, PCDHGA3, CCNI2, FAM217B, SLC6A2, ALDOB, GSG1, WFDC8, UBTD1, CLCNKB, SERPINB8, TMC2, PCDH12, PGM5, FCER2, ADPGK,
MESP1, KLK14

Silenced gene: SPACA6
